Organism: Homo sapiens
Source: Harmonizome dataset NIBR DRUG-seq U2OS MoA Box Gene Expression Profiles
Set type: drug perturbation
Association: gene-drug perturbation associations by differential expression of gene following drug perturbation
Measurement: gene expression by RNA-seq

Increased expression (3):
MYL2, PPDPF, MTHFD1

Decreased expression (2):
CARD16, VTI1A

Gene list: DC-17-EL33_0.01uM
Dose=0.01uM, 10-Methoxy-2,2,4-trimethyl-5-prop-2-enyl-1,5-dihydrochromeno[3,4-f]quinoline, Glucocorticoid Receptor (GR) Modulators targeting NR3C1 (Novartis, 9906282)
Link: https://pubchem.ncbi.nlm.nih.gov/compound/9906282
